# Clomipramine-7 uM in DMSO-Rat-Primary rat hepatocytes-0.67d

Organism: Rattus norvegicus
Source: Enrichr library DrugMatrix
Set type: genes differentially expressed in rat or human cells and tissues after a compound
Resource: https://ntp.niehs.nih.gov/drugmatrix/

Up-regulated or higher (394):
A2m, Abcc2, Abhd17c, Abhd2, Acads, Acsl1, Acsl4, Acta1, Acta2, Actl6a, Acy1, Adm, Adora3, Adtrp, Afg3l2, Ahcy, Ak3, Akap4, Akr1b15, Ang, Anp32a, Anxa5, Apoa1, Apoa2, Apoc1,
Apoe, Arf4, Arfgef1, Arl8b, Asns, Atp5mc1, Atp5mc3, Atp6v0b, Atp6v1a, Azgp1, Bag3, Baz1b, Bin1, Bms1, Bri3, Bysl, Bzw1, C13h1orf115, C1h11orf98, C1qbp, C1s, C3, C4bpb, C9, Ca3,
Cacul1, Camk2g, Canx, Casp4, Ccdc43, Ccdc51, Ccl2, Ccn2, Ccng1, Cd276, Cdh1, Cdh17, Cdk11bl1, Cdkn1a, Chmp5, Chordc1, Cidea, Clk2, Clta, Cltc, Clu, Cnn2, Cnot7, Cnppd1, Cog2,
Cog3, Comt, Copa, Cp, Cr1l, Creg1, Creld2, Ctf1, Ctsc, Ctsf, Ctsl, Cul3, Cxcl1, Cycs, Cyp1a1, Cyp26b1, Cyp2c11, Cyp2c22, Cyp2e1, Cyp51, Dclre1a, Ddx39a, Ddx50, Dennd5a, Dgat2,
Dkc1, Dmac2, Dnaja2, Dnajc3, Dpyd, Dusp2, Dusp22, Dync1i2, Echs1, Eef1b2, Eef2, Egln1, Eif2b4, Eif3a, Eif4a1, Eif4e2, Eif5, Elovl1, Enc1, Enpp3, Erlin1, Esam, Esd, Etf1, Fads1,
Fahd2a, Fam162a, Fam216a, Fat1, Fbxl5, Fetub, Fez2, Fgb, Fkbp11, Fkbp1a, Fth1, Furin, G0s2, Gabarap, Gars1, Gbe1, Gc, Gclc, Gdi2, Gfer, Glmp, Glod5, Gnptg, Golga7, Gpat4,
Gpm6a, Gpnmb, Gripap1, Grk2, Grn, Grpel1, Gspt1, Gstm1, Gstp1, Gtf2b, Herc4, Hexa, HIAT1, Hif1a, Hikeshi, Hmga2, Hmgn1, Hmox1, Hnrnpk, Hsd17b6, Hspa5, Hspa8, Hspb8, Hspe1, Iars1,
Inhbe, Itgb1, Itm2c, Itprid2, Kcna2, Klf4, Klf6, Pnp, Kmt5c, Kpna3, Lamp2, Lars1, Lmbrd1, LOC100910973, LOC103690178, Lrrc42, Lsr, Lypla2, Manba, Map2k1, Mapk6, Med1, Mfn2, Mgat3, Mgat4b,
Mmp2, Mpp1, Mrpl41, Mrps23, Msmo1, Mst1, Mtus1, Myadm, Myh9, Ndrg1, Ndufb10, Nedd4, Nek9, Cbfb, Nlgn2, Nme1, Npc2, Npm1, Nptn, Nptxr, Nqo1, Nr0b2, Nr1h3, Nubp1, Nupr1,
Orm1, Oser1, Osgin1, P4hb, Pabir1, Pacc1, Paics, Pcbp1, Pccb, Pdia3, Pdia4, Pdk2, Pdlim5, Pdrg1, Pecr, Pelo, Pfdn2, Pgap6, Phb2, Pi4ka, Pigu, Pkp2, Plat, Plbd2, Plekhb2,
Plin3, Plpp5, Plrg1, Pmvk, Pole4, Polr3a, Popdc2, Ppfibp1, Ppif, Ppp1r15a, Pqbp1, Prdx1, Prkci, Prkd2, Prkra, Prph, Psmb10, Psmb4, Psmb7, Psmc1, Psmd2, Psmd5, Psme3, Psme4, Pttg1ip,
Rab11a, Rab21, Rab5if, Rabl6, Rack1, Ran, Rars2, Rbbp7, Rbm10, Rbp1, Reep6, Rfwd3, RGD1561117, RGD1561181, RGD1565157, Rhoa, Rmi1, Rnf130, Rpl10, Rpl12, Rpl23, Rpl29, Rpl39, Rps11, Rps19,
Rps5, Rps6, Rps7-ps20, Rps8, Rrp7a, Rsad2, Rufy1, S100a10, Sars1, Scamp2, Scp2, Sdf2l1, Selenof, Septin2, Serpina10, Serpina3c, Serpina3n, Sert1, Sertad1, Sf3b2, Sfpq, Sft2d1, Skap2, Skic8, Slain2,
Slc27a2, Slc2a1, Slc39a10, Slc3a2, Slc40a1, Slc48a1, Smad5, Snx2, Snx3, Sod2, Sorbs2, Sox4, Spp2, Stap2, Stip1, Stk10, Stk38, Stmn1, Sult1a1, Sypl1, Tacr1, Tagln, Tardbp, Tbca, Tceal9,
Tfam, Tfg, Timm8a1, Tln2, Tm4sf4, Tm9sf2, Tmed10, Tmed2, Tmem175, Tmem222, Tmem256, Tomm22, Tpm4, Tpp1, Tpt1, Trappc10, Trpc4ap, Trpm7, Ttn, Tuba1b, Tubb4b, Tubb5, Txnl4b, U2surp-ps1, Uap1l1,
Ube2j2, Ubl3, Ubqln1, Ugdh, UGT1A6, Vdac2, Vegfa, Vkorc1, Vps11, Vps51, Vps72, Washc5, Wdr83os, Xpo1, Yars1, Ybx3, Ypel3, Zfp36l1, Zfp688

Down-regulated or lower (206):
HSD3B, Dst, Parp2, Pdcd6ip, Ncln, Rpl6, Rpl21, Thoc5, Tmem43, Fabp7, Hirip3, Lgals8, Ppa1, Orc6, Arl6ip5, Tmem128, Lrpap1, Usp48, Isy1, Ube2g2, Tars1, Ube2b, Mdh2, Kcnj8, Pah,
Aldh3a2, Psme1, Copz1, Gldc, Mrps16, LOC684894, ARD1, Ptgr1, Sft2d2, Baat, Rnf19a, Comtd1, Lgals3, Guk1, Zwint, Cops9, Lcn2, Adss2, Ndufb5, C5h1orf174, Rexo2, Arhgef7, Btf3, Rnls, Cxcl9,
Pts, Dus1l, Aplf, Cyp3a18, Psmb3, Agrn, Rps20, Gusb, Ttc19, Snrpd1, Tprg1l, Shfl, Vdac3, Clpp, Ddx6, Ip6k1, Tsku, Arhgef18, Wsb2, Tmem205, Calm2, Atp5po, Armc10, Ndufa5, Abcf1,
Immt, Dalrd3, Cdc42, Mpc1, Cdc50a, Uqcrc2, Ephx1, Psmd4, Mvk, Swi5, Dnajc15, Rps3a, Churc1, Mrfap1, Gsta2, Vps9d1, Tmod3, Acadvl, Slc22a18, Cox19, Tpd52l2, Larp7, Slc2a9, Mgmt, Ppie,
Cnp, Slc25a3, Acadl, Kdelr2, Gnb1, Pfdn5, Cavin3, Ndufb11, Havcr1, Taldo1, Lamp1, Pgm2l1, Mrpl17, Tnfrsf12a, Mat2b, Ddi2, Jtb, Acaa2, Zfx, Ldhal1, Fbxo9, Pigr, Gstt3, Pgk1, Rps15,
Kmt5a, Nedd8, Plg, Flna, Mterf4, Urod, Psmc2, Wdr13, Apcs, Yrdc, Lbp, Usp18, Grhpr, Wdr1, Il15, C2, Psma5, Tmem50a, Smpd1, Ndufb8, Snw1, Cope, Hrg, Polr2g, Prdx2,
Clcc1, Txn1, Nup37, Atp5mc2, Mrpl43, Nme2, Cks2, Selenow, Fam111a, Sod1, Cox7a2l, Rarres2, Srsf11, Fnbp4, Snx5, Lgals3bp, Cd2ap, Bsg, RGD1564906, Itih3, S100a16, Cib1, Tulp3, Puf60, Ldha,
Mrps5, Irf7, Hp, Ostf1, Wfdc2, Tmem176a, Polr1h, Vtn, Alb, Oas1k, Stx4, Ugt2b15, Akr7a3, Adam15, Rps17, Psme2, Dhrs1, Nit1, Rps10, Uqcc2, Camk2n1, Plpp7, Lurap1l, Tgm2, Snrpel1,
Atp6ap2, Babam1, Rnase4, Urah, Stmp1, Stk3
